SLC30A6
Homo sapiens, CM4AI KOLF21J CRISPRi Gene Perturbation Atlas, Harmonizome

Up-regulated genes (264):
TMEM273, WT1, HK1, OR52A5, PCDHGA3, TJP2, SH2B1, ASAH2, CA4, ATP2B1, MAPK11, PLCL1, TBX3, PEG10, FNDC1, GJC2, SEZ6L, MSANTD1, HMGCS2, SPATA31A1, CNGB1, XRCC1, EFCAB11, SYCP2, SLITRK1,
FZD7, C15orf62, TCTN3, SH3TC2, IFT80, WNT7B, PF4V1, KCNH3, HHIPL2, S100A12, CD163, PGAM2, SLC13A4, ZP1, EPCIP, NSG2, EEA1, VARS1, CYSRT1, HAND1, ZNF366, VILL, AGR2, TLE7, GRAMD1B,
GPR75, MGAM, CLCNKA, PPP1R3A, SLC6A1, TACR2, BTLA, CCNL2, YWHAB, CYP26A1, ARL5C, HBD, PPP1R15B, ZNF711, PML, IGIP, PRSS21, ROPN1L, CYP2E1, C1QL2, CDH26, SCGB1D2, GYPA, OR9Q1, PCDHB1,
ITPRIP, P2RY2, NKX6-1, BET1L, OR10A3, VMO1, SPINT4, GBX2, LRRIQ3, STAR, SMIM31, GNRHR, DNAH2, CD300LF, PROZ, AKAP3, SSTR1, ARR3, KIF22, ACOT8, PNN, COPZ2, RELL2, CEACAM19, CMPK2,
SPINK13, SPINT2, LGALS14, GRIN1, NKPD1, BDKRB1, NTSR2, OR2D2, CCNB3, PEAK3, PGBDF, PRSS54, SLC36A2, CNTF, SLCO5A1, ATP2B3, CCDC152, DPH6, ABI3, PFN4, GREM1, GPR37L1, OTOP2, PARP15, HTR3E,
TREML2, C2orf72, TTC16, GPHRA, PCYT2, JHY, CCN5, RNF144B, LOX, SLC22A14, NBPF3, F5, CFAP276, TRPM8, PIH1D1, NOTO, PLCZ1, NUTM2F, ISYNA1, RNASE1, COX6B2, ANKRD62, AVPR2, CCNO, LBHD1,
PRDM16, MOV10L1, GYS2, C8A, ENPEP, MYL10, ERVV-2, CPLX1, LCNL1, PPP1R3G, RGS8, IGFL4, IFNK, CELA1, OTP, TMEM88, OR10A6, ZBTB26, SF3A2, GOLGA8R, ZNF789, ZNF281, CD8A, TSHZ1, H4C14,
CLEC4A, IL6, NR4A3, SMPD2, STRC, ZNRF1, ZNF556, ECM1, ADPRM, IZUMO4, SLC35G1, PCDHGB1, CFAP54, MROH2A, SAPCD1, ATP13A4, BIRC3, MT1A, RASSF9, OSBPL7, P4HA3, IMPDH2, CRH, PCDHGB3, CYP1A1,
CD274, TEX35, SEC14L2, PICALM, AGT, ABCC4, CBX8, KLHDC8A, MYH14, DUSP13B, FRMPD1, MEOX1, CCDC159, SHISA9, C11orf91, C2CD4D, TGM6, LCT, ATOH8, ZNF436, TMEM179, GASK1B, PTPRC, TMEM119, OLR1,
LBX2, SLC41A1, ARFGEF3, CIBAR2, WRN, POLD2, FRG2C, SCN3A, F2, LYZ, IRF8, CHCT1, TAOK1, SLC35D3, OLIG3, IHO1, EPHB3, SCGB2B2, IGSF21, ERAP2, COX4I2, CCDC85A, HSPB6, RPA1, ASIC3,
SLC50A1, PLA2G4B, GUCY2F, MFAP4, SYT15, WFDC9, TMC3, GAL3ST2, SLC2A2, TEX53, CCNA1, PXT1, PRR18, SLC7A9
